GSE199606 1 V 0 RICIN MOUSE
Mus musculus, Enrichr library RummaGEO DrugPerturbations 2025

Study: GSE199606
Set type: genes differentially expressed after treatment with a drug or compound
Resource: https://rummageo.com/

Up-regulated or higher (319):
Dnajc2, Tuba1c, Gtpbp4, Abcb1b, Ier5, Baz1a, Thyn1, Nr5a1, Npffr2, Srxn1, Psmd8, Bcl2l15, Isg15, Aaas, Bmal1, Cct6a, Gfer, Utp3, Aen, Mrps18b, Utp14a, Sfpq, Aoc2, Grxcr2, Ccl2,
Timp1, Pinx1, Myc, Fkbp5, Adam30, Dbn1, Irf7, Ier5l, Sarnp, Ptgs2, St3gal4, Pak1ip1, Polr1a, Commd3, Pin1, Slc19a2, Mrpl20, Bcl2l10, Tpcn2, Kti12, Ifi30, Taf1d, Tnfrsf9, Nkx3-1, Prmt3,
Ptpn2, Efcab3, Terb2, Pde12, Spmip1, Mtnr1b, Txnrd1, Cd80, Med11, Nlgn2, Pprc1, Hp, Klf10, Ccdc86, Pno1, Asap3, Bloc1s2, Cldn4, Fgg, Bdkrb1, Dclk1, Mapkapk2, Junb, Rnd3, Mrpl17,
Naa15, Pspc1, Tnfrsf12a, Actn1, Slc16a3, Metrnl, Rnf149, Igf2bp2, Ppp2r2a, Rpf2, Ppp4r2, Ipo4, Sra1, Rpl19, B4galt5, Hgh1, Rlim, Slc32a1, Cct3, Rhbdf2, Tmem95, Tent2, Nob1, Etf1, U2af1,
Rhoc, Atad2b, Srm, Gpr50, Nop10, Plin2, Gng13, Asns, Dis3, Pgf, Tnfrsf11a, Enc1, Bhlhe40, Nsmce4a, Dot1l, Ctps1, Ramp3, Cdkn1a, Akap1, Nop56, Mak16, Leo1, Gtf2f2, Cstb, Irf5,
Ppp1r11, Rps27l, Mrpl33, Dcaf13, Phlda1, Aqp6, Noc2l, Sdf2l1, Mphosph10, Tmem268, Bcl3, Sbno2, Actr3, Rgs8, Nop58, Poc1a, Ptp4a1, Med7, Rrp15, Rrad, Lif, Sting1, Mtmr11, Osmr, Rpl7l1,
Sac3d1, Garin4, Rassf1, Lrg1, Snx7, Mybbp1a, Efhd2, Aebp2, Pfdn4, Morc3, Rpl32, Dtx4, Atp6v0c, Pwwp2a, Itga7, Rpl12, Rrbp1, Brix1, Dnajc25, Slc35b1, Polr1e, Itgb1bp1, IFI27L2, Fam50b, Rpp38,
Padi6, Hirip3, Sh3pxd2b, Nifk, Syt12, Mab21l3, Pdlim7, Dph5, Elob, Sack1g, Thoc6, Slc39a11, Gnl3, Tnfsf11, Lrrc59, Usp26, Mrpl45, Ambp, Spryd4, Spem3, Sertad1, Mrpl38, Ccdc122, Nup50, Tc2n,
Trnau1ap, Phlda3, Sycp1, Dusp5, Bin3, Bysl, Hnrnph2, Birc2, Krt16, Adsl, Rhou, Vmp1, Cmss1, Sec24b, Plaur, Psrc1, Kcnj14, Srsf3, Ptprn, Eed, Areg, E2f5, Nol12, Dazap1, Nucleolin,
Nfkbiz, Anxa1, Noazfp, Aimp2, Rps2, Crhbp, Mdm2, Rin1, Ercc1, Fscn1, Nop2, Litaf, Cnbd2, Eif3b, Slc26a1, Tra2b, Nek6, Eef1e1, Hax1, Ak2, Tsr1, Gpx1, Tbrg4, Cd14, Ch25h,
Hmga1, Adm, Cnbp, Socs3, Pwp1, Nmd3, Entpd7, Rnps1, Cluh, Rcan1, Cyrib, Cyp7b1, Trmt61a, Tgif1, Eci2, Utp18, Batf, Afg2a, Psmd10, Ptges, Rrp12, Steap4, Mcat, Nubp1, Pyroxd1,
Tmem120a, Chic2, Dapp1, Epha2, Elavl1, Fam110c, Rhod, Uck2, Mmadhc, Luc7l3, Cmtr2, Donson, Marcksl1, Rgs16, Bcl10, Gnl2, Lcn2, Magohb, Hnrnpc, Trmt13, Strap, Has2, Pop1, Hprt1, Tnf,
Thap1, Tcerg1, Marchf5, Fst, Desi1, Hmox1, Acvr1b, Thoc1, Eif3d, Mrpl54, Rrs1, Rnh1, Atox1, Gtf2f1, Cd320, Klhdc4, Myd88, Ddx20, Wdr43

Down-regulated or lower (298):
2900026A02Rik Abca2 Abcd1 Ackr4 Actr8 Adamts10 Adcy5 Add3 Adgra3 Adrb1 Ago1 Ahnak Alcam Aldh6a1 Angptl2 Ankrd44 Ankrd63 Anks1 Anpep Ap2b1 Aplp2 Apmap Arf3 Arhgap21 Arhgef18
Arhgef38 Arid1a Arid2 Asb13 Atosa Atp2a3 Atp6ap1 Atxn1 B4gat1 Bcam Bcl11b Bcl9l Bmp3 Brd3 Cadm1 Ccdc82 Ccnd2 Cdc37l1 Cdh16 Cenpb Cep15 Cep68 Cers4 Cert1 Chd3
Chd6 Chp2 Chpt1 Chst3 Clasp2 Cnot6l Colec10 Cplx2 Cpm Crebl2 Crim1 Ctdsp1 Ctsf Cx3cl1 Cyp11a1 Cyp19a1 D5Ertd579e Dhdh Dicer1 Dpp4 Dusp19 Dync1li2 Dynll2 Dyrk1b Dyrk2
Efcc1 Ehmt1 Eif4ebp2 Elovl5 Eml1 Enho Enpp5 Eomes Epb41l3 Ephx1 Epm2a Esm1 Eva1b Exd2 Exph5 Faim2 Fam149b Fam178b Fam184a Fam78a Fchsd2 Fgf1 Fgfr3 Fhl1 Fyco1
Fzd2 Gab3 Ganc Gdf10 Ggcx Gimap8 Glb1l2 Gle1 Glis2 Gltp Gpr155 Grtp1 Gsg1l Gtf2i Gucy1a2 Hacd3 Hes2 Hey1 HLA-DQA1 Hnrnpul2 Hp1bp3 Hpcal4 Hykk Ids Inpp5a
Itk Itpr1 Jmjd8 Jup Kcnf1 Kcnip4 Kdr KIAA1217 Kif16b Kifc3 Kmo Kmt2d Lamc1 Lancl1 Lbh Lef1 Lfng Lrp6 Lrrc17 Ltbp4 Lysmd2 Macroh2a2 Magi2 Mamld1 Man2b2
Mansc1 Map4 Mapk3 Marchf2 Mat2b Mavs Megf6 Megf8 Mettl24 Mmp15 Mgat1 Mpv17l Mtss1 Mtss2 Mxi1 Myh15 Myo6 Naalad2 Ncstn Nfix Nhlrc2 Nipa1 Npr1 Nudcd3 Ociad2
Or51a7 Osbpl5 Oxr1 P3h2 Paip2 Pank1 Pcdhac1 Pcdhb2 Pcmtd1 Pcmtd2 Pcnt Pdk1 Pdzd7 Per3 Pgr Phactr2 Phlpp2 Pi4kb Piezo2 Pik3ip1 Pik3r1 Pik3r4 Pip4k2b Plagl1 Plce1
Plekha2 Plekhb2 Pnkd Ppm1l Ppp1r14a Pptc7 Prdm16 Prkcq Prr12 Ptpn3 Ptprf Pura Rassf3 Rbl2 Rdm1 Rere Rerg Rflna Rftn2 Rgs9 Rhobtb1 Rilpl1 Rnase4 Scai Scaper
Scn3a Scrn1 Sec14l3 Sesn3 Setd1b Setd3 Sfxn3 Slc13a4 Slc17a2 Slc22a23 Slc44a2 Slc48a1 Smad6 Smad9 Smarca2 Sntb1 Sox13 Specc1l Spns1 Spred2 Add1 St3gal6 Stbd1 Steep1 Stx7
Sun1 Svip Syne2 Synm Tceanc2 Tef Tet3 Thbs3 Thra Timp2 Tm7sf3 Tmem117 Tmem245 Tmem260 Tmem50a Tmem59 Tmem94 Tnfsf12 Tns3 Trappc11 Trim35 Trpc6 Tsc2 Tspan12 Tspan2
Ttc38 Tubb4a Txndc16 Ubn2 Ulk2 Usf3 Usp46 Veph1 Vsnl1 Wnt2b Wwp1 Zbtb14 Zc3h7b Zfp12 Zfp318 Zfp532 Zfp652 Zfp664 Zfp697 Zfp704 Zgpat Zkscan1 Znrf3
